Gene list: Varied ht level differential model, PMC5423119 (Table1)
Species: Homo sapiens
Database: Enrichr library Table Mining of CRISPR Studies
Study: PMC5423119
Set type: hits from tables of published CRISPR screens

Genes (21):
AKT1, APC, ARHGEF4, CCL24, CHST2, GFI1B, HDAC5, IL1B, IL23R, MT-CO1, MUC2, NAT1, PTGER2, PTPRH, REG4, RPS9, SMAD2, TCF7L2, TGFBR2, TP53I3, TYMS
